# CPC019 A375 6H-BRD-K08448573-10.0

Organism: Homo sapiens
Source: Enrichr library LINCS L1000 Chem Pert
Set type: genes differentially expressed after treatment with a drug or compound
Resource: https://clue.io/

Up-regulated or higher (103):
- ATP2B1 (ATPase plasma membrane Ca2+ transporting 1)
- GRID2 (glutamate ionotropic receptor delta type subunit 2)
- CCL25 (C-C motif chemokine ligand 25)
- CPED1 (cadherin like and PC-esterase domain containing 1)
- PLS3 (plastin 3)
- CYP2J2 (cytochrome P450 family 2 subfamily J member 2)
- CORIN (corin, serine peptidase)
- PPP1R14B (protein phosphatase 1 regulatory inhibitor subunit 14B)
- ITGB4 (integrin subunit beta 4)
- ELAVL1 (ELAV like RNA binding protein 1)
- TCERG1 (transcription elongation regulator 1)
- RBM15B (RNA binding motif protein 15B)
- JUN (Jun proto-oncogene, AP-1 transcription factor subunit)
- C2CD5 (C2 calcium dependent domain containing 5)
- CEP76 (centrosomal protein 76)
- CYP51A1 (cytochrome P450 family 51 subfamily A member 1)
- PTK2B (protein tyrosine kinase 2 beta)
- ANP32A (acidic nuclear phosphoprotein 32 family member A)
- DNAH9 (dynein axonemal heavy chain 9)
- CYP2W1 (cytochrome P450 family 2 subfamily W member 1)
- RFPL2 (ret finger protein like 2)
- CCND2 (cyclin D2)
- FZD9 (frizzled class receptor 9)
- POLR3F (RNA polymerase III subunit F)
- PLXNA1 (plexin A1)
- RGS5 (regulator of G protein signaling 5)
- DYNC2LI1 (dynein cytoplasmic 2 light intermediate chain 1)
- CCR9 (C-C motif chemokine receptor 9)
- SRGN (serglycin)
- HLF (HLF transcription factor, PAR bZIP family member)
- RFX1 (regulatory factor X1)
- FRS3 (fibroblast growth factor receptor substrate 3)
- FAM13B (family with sequence similarity 13 member B)
- NPEPL1 (aminopeptidase like 1)
- VCAN (versican)
- CDK13 (cyclin dependent kinase 13)
- ASRGL1 (asparaginase and isoaspartyl peptidase 1)
- SPPL2B (signal peptide peptidase like 2B)
- CD58 (CD58 molecule)
- SQLE (squalene epoxidase)
- ARHGEF3 (Rho guanine nucleotide exchange factor 3)
- KIF5C (kinesin family member 5C)
- PLXDC1 (plexin domain containing 1)
- RPA1 (replication protein A1)
- STX1A (syntaxin 1A)
- ABCB6 (ATP binding cassette subfamily B member 6 (LAN blood group))
- PAX4 (paired box 4)
- GGCX (gamma-glutamyl carboxylase)
- DRD2 (dopamine receptor D2)
- CD40 (CD40 molecule)
- SPN (sialophorin)
- ERG (ETS transcription factor ERG)
- NQO2 (N-ribosyldihydronicotinamide:quinone dehydrogenase 2)
- ADH5 (alcohol dehydrogenase 5 (class III), chi polypeptide)
- TRIM13 (tripartite motif containing 13)
- MAP2K3 (mitogen-activated protein kinase kinase 3)
- DYRK1B (dual specificity tyrosine phosphorylation regulated kinase 1B)
- PLP1 (proteolipid protein 1)
- SLC22A1 (solute carrier family 22 member 1)
- CDH3 (cadherin 3)
- CCHCR1 (coiled-coil alpha-helical rod protein 1)
- SERPINB13 (serpin family B member 13)
- SOD2 (superoxide dismutase 2)
- EPOR (erythropoietin receptor)
- SOX11 (SRY-box transcription factor 11)
- DR1 (down-regulator of transcription 1)
- HSD17B11 (hydroxysteroid 17-beta dehydrogenase 11)
- ERC2 (ELKS/RAB6-interacting/CAST family member 2)
- SSTR3 (somatostatin receptor 3)
- ARID5A (AT-rich interaction domain 5A)
- BCL2L14 (BCL2 like 14)
- ADAM10 (ADAM metallopeptidase domain 10)
- LSM14A (LSM14A mRNA processing body assembly factor)
- MAIP1 (matrix AAA peptidase interacting protein 1)
- RPL18 (ribosomal protein L18)
- SNCA (synuclein alpha)
- C5 (complement C5)
- AURKA (aurora kinase A)
- THAP11 (THAP domain containing 11)
- ADCY2 (adenylate cyclase 2)
- MARS1 (methionyl-tRNA synthetase 1)
- HEY1 (hes related family bHLH transcription factor with YRPW motif 1)
- AFF1 (ALF transcription elongation factor 1)
- RREB1 (ras responsive element binding protein 1)
- SIKE1 (suppressor of IKBKE 1)
- STXBP2 (syntaxin binding protein 2)
- FBXL12 (F-box and leucine rich repeat protein 12)
- PKLR (pyruvate kinase L/R)
- ATP1A1 (ATPase Na+/K+ transporting subunit alpha 1)
- PRX (periaxin)
- CHAC1 (ChaC glutathione specific gamma-glutamylcyclotransferase 1)
- CBLL1 (Cbl proto-oncogene like 1)
- REEP4 (receptor accessory protein 4)
- GDI2 (GDP dissociation inhibitor 2)
- SLC25A13 (solute carrier family 25 member 13)
- UBQLN2 (ubiquilin 2)
- FERRY3 (FERRY endosomal RAB5 effector complex subunit 3)
- FBXO9 (F-box protein 9)
- MNAT1 (MNAT1 component of CDK activating kinase)
- CROCC (ciliary rootlet coiled-coil, rootletin)
- CPD (carboxypeptidase D)
- SLC30A10 (solute carrier family 30 member 10)
- GYS1 (glycogen synthase 1)

Down-regulated or lower (20):
ADGRB3, ADRA1A, C6orf62, CACNB1, CAPZA2, CBFA2T2, CCHCR1, CD8A, CEP135, DRD1, EHMT1, GAS2, IFNA14, NPRL2, POP4, PRL, PSMA5, STAMBP, ULK2, ZNF451
